Set: MCF7 SB431542 10UM 24H
Species: Homo sapiens
Database: Enrichr library Sciplex Drug Perturbation Signatures 2025
Set type: genes differentially expressed after treatment with a drug or compound
Resource: https://jaspar.elixir.no/

Up-regulated or higher (497):
AAK1, ABAT, ABCA12, ACACB, ADCY1, ADCY5, ADGRG6, AFTPH, AGR2, ALCAM, ALDH1A2, ANK3, ANKRD50, AP3D1, AP3M1, AP4E1, APPL2, ARHGAP24, ARHGDIA, ARID4B, ARL6IP5, ARMC9, ARSD, ASH1L, ATOSA,
ATP13A3, ATP1A4, ATP2A3, ATP2B1, ATP2B4, ATP8B1, ATP8B2, ATRX, ATXN1, ATXN7L3B, BAG1, BASP1, BAZ1B, BBLN, BCAS3, BCL2L1, BLVRB, BMPR1B, BOLA1, BPTF, BRAF, BRD2, BRI3BP, BRIP1, BRK1,
CACNB2, CALCR, CALR, CAPN8, CCAR1, CCDC170, CD109, CD63, CDC42BPG, CDC50A, CDH18, CDK5RAP2, CDYL2, CELSR2, CEMIP2, CENATAC, CENPB, CEP170, CEP192, CERS2, CERS6, CHPF, CHPT1, CLDN3, CLDN7,
CLSTN2, CLU, CMYA5, CNPY3, COIL, COL21A1, COPB2, COX6C, CPE, CPEB2, CPSF2, CPSF7, CRACD, CRYBG1, CST3, CTBP2, CTSA, CTSD, CUEDC1, CUX1, DAG1, DARS2, DCDC2, DCP2, DDHD1,
DEPTOR, DHCR7, DICER1, DLG1, DLG5, DNASE1, DNMBP, DOP1A, DPP9, DSCAM, DST, DTNB, DUSP16, DYNC2I2, ECT2, EEIG2, EGFL7, EID1, EIF2AK3, EIF4G3, ELAPOR1, ELP2, EMC10, EMC3, EPB41L1,
EPB41L2, EPB41L5, EPHA4, EPHA6, ERBB4, ERC2, ERGIC1, ERMP1, EVL, FAF2, FAM120AOS, FAM234A, FANCA, FAT1, FBXL17, FDPS, FGFR2, FHIT, FKBP3, FLVCR2, FN1, FOXP1, FOXRED2, FRMD5, FRS2,
FTO, FUT8, FXYD3, GAB2, GALNT1, GDF15, GFPT1, GINM1, GLCCI1, GNAI2, GNAS, GNGT1, GOLGA3, GPATCH2, GPHN, GPR137C, GREB1, GRINA, GULP1, GUSB, HDLBP, HERC4, HIPK2, HLA-C, HMCN1,
HMGCR, HOOK2, HS6ST1, HSP90B1, HSPA5, IBTK, ICA1, ICA1L, ICMT, IDH3A, IER3, IGF2R, IL6ST, INHBA, INSIG1, INSR, INTS6, IRS1, IRX3, ITGB5, ITPR2, JAK2, JARID2, JMJD1C, KAZN,
KCNK6, KDM2B, KDM5A, KIAA0319L, KPNA1, KPNB1, KRT19, KYNU, LAMP2, LAMTOR1, LARGE1, LDLR, LIN52, LMAN1, LMAN2, LMBR1, LMBRD2, LONRF2, LOXL2, LPP, LRIF1, LRMDA, LRP10, LRPAP1, LSM4,
LY6E, LYPD6, MACC1, MACF1, MACROD2, MAN2A1, MAP3K8, MAP4K3, MARCHF9, MAST4, MBNL1, MBOAT7, MCC, MDGA2, MDK, MED13, MED13L, MED23, METTL15, MGP, MIDN, MLPH, MMP16, MMS22L, MNAT1,
MPG, MPP2, MPP7, MPPE1, MROH1, MSI2, MSMO1, MTDH, MTF2, MTIF2, MTOR, MUC1, MUSK, MVD, MYBL1, MYDGF, MYO16, MYO5B, MYO5C, MYO6, MYOF, NAALADL2, NAV1, NAV2, NAV3,
NBPF1, NCAM2, NCOA1, NECAB1, NEDD4, NEDD4L, NEMF, NFX1, NIN, NMD3, NOS1AP, NPC2, NPEPPS, NRDE2, NRG3, NRP1, NSD2, NUCB2, NUCKS1, OSBPL8, OSGIN2, OTUD7B, OXA1L, PAPSS2, PARD3B,
PBRM1, PCDH7, PCDH9, PCGF6, PCMT1, PDCD4, PDE8A, PEX11A, PGPEP1, PGR, PHGDH, PHTF1, PI4KA, PICALM, PJA2, PKIB, PKM, PLCB1, PLCB4, PLCXD3, PLD3, PLEKHA6, PLIN3, PLK2, PLS1,
PNPLA7, PODXL, POU2F1, PPM1E, PPM1K, PPP2R2A, PREPL, PRKAR1A, PRKCA, PRLR, PRPF38B, PRPF8, PRSS23, PRSS8, PRXL2A, PSMD1, PTGES2, PTPN1, RAB10, RAB6A, RAB7A, RABEP1, RAD51B, RAPH1, RASSF8,
RDX, REEP3, RERG, RET, RGS6, RHOBTB3, RIMS2, RLF, RMND1, RNASE1, RNF150, RNF43, ROBO1, ROCK2, RPN2, RPRD2, RRBP1, RRM2, RSBN1L, RTN3, SAMD12, SCARB2, SCD, SEC24D, SECISBP2L,
SEPTIN6, SEPTIN9, SERINC3, SETX, SF3B1, SFMBT2, SFTPA2, SFXN1, SFXN5, SGCG, SH3BP5, SHC4, SHROOM3, SIAH2, SIN3A, SIPA1L1, SKAP2, SLC12A2, SLC19A2, SLC1A5, SLC25A13, SLC25A29, SLC26A2, SLC38A1, SLC38A2,
SLC39A6, SLC39A8, SLC6A14, SLC7A2, SLC7A5, SLC9A7, SLF2, SMCHD1, SMIM14, SNED1, SOS2, SPATS2, SPINT2, SPIRE1, SPOP, SPOPL, SPPL3, SPTLC1, SPTSSB, SQLE, SREBF2, SRP54, SSH2, SSR4, ST3GAL1,
ST6GALNAC2, STARD13, STC1, STC2, STRN, SUGT1, SULT2B1, SVIL, SYNE2, SYNPO2, SYT1, SYT10, SYTL2, TAPBP, TBC1D1, TCAF1, TENM3, TENT5A, TESK2, TET3, TFF1, THSD4, TIAM1, TMBIM6, TMEM120B,
TMEM131, TMEM131L, TMEM135, TMEM184A, TMEM245, TMEM64, TMPRSS4, TMSB10, TMTC2, TNFRSF11B, TNK2, TOB1, TPBG, TPD52L1, TRIM37, TSG101, TTC28, TTL, TUG1, UBL4A, UBR4, UFL1, UGCG, USP43, UST,
UTRN, VAV3, VPS13C, WHAMM, WSB1, WWOX, XBP1, YAP1, YLPM1, ZBTB41, ZBTB7A, ZMIZ1, ZMYND8, ZNF260, ZNF292, ZNF394, ZNF398, ZNF43, ZNF721, ZNF804B, ZNRF1, ZNRF2

Down-regulated or lower (500):
SHISA9, GSE1, SRP72, LLGL2, PPP3CA, FZD6, ARHGAP11B, EEIG1, ASPM, CGN, PLXDC2, RPL23A, NAP1L1, RAB28, THADA, AFG2A, NOTCH2, LRRC58, APPBP2, FOXN3, JPT1, BRWD1, GFRA1, RPL23, EIF4G1,
ANKRD17, SRRM2, DNAJC22, IMMP2L, RERE, GTF2I, NCOR2, NSD1, DPH6, KRT80, EEF2, ANXA2, TAF15, EXOC4, UBE2K, LDLRAD3, DAPK3, KCNK15, RPS5, FBXL18, ZRANB3, GTF2IRD1, YWHAZ, ATXN7, DSTN,
NFATC2, USP7, BMP7, SCUBE2, C1QBP, ATP8A2, ZC3H3, PRR11, RPS16, LRSAM1, RPL13A, SLC4A7, PSMD4, PPP2R5E, CAPRIN1, ZMYM2, DNAJA3, GIPC1, LMNB1, ADAR, YME1L1, MED12L, RALY, SEMA3C, RPL28,
TRAPPC9, TUBA1C, PDSS1, ADGRV1, FAM120B, CALM2, GARNL3, UBE4B, MYL6, RMND5B, CMSS1, TTC27, RPS21, LRP1B, SSR2, PIK3CB, RPS17, FLNB, BRD10, MAPK1IP1L, DENND1A, RAB22A, SASH1, SDK1, UBR5,
RPS2, RREB1, TACC1, PRKCE, MBD5, MAML3, DDX56, SYT12, FRYL, ADD1, TPD52, MAP2K5, NRBP1, MAGI3, XPO4, TAF2, AGO2, RFX7, TBL1X, RPL19, DSTYK, ZFP64, PBX3, KPNA4, CEP95,
PSPC1, TRA2A, VAV2, RPLP0, EIF2S1, ABHD2, SRGAP1, TCERG1, PA2G4, SHROOM2, PSMD14, DKC1, GART, CKAP2, SMURF1, CYRIB, HDGFL3, AGAP1, EIF3G, UBE2Q2, UBE2H, RPL8, NRIP1, NOL10, MAP4,
BAZ1A, RPL11, PTRH2, MYCBP2, RPS27A, TBCA, MBTD1, NF1, FBXW4, AKAP1, GLG1, PCNX4, ZFAND3, SPPL2A, ZFR, TPM4, RPS11, CHD9, HNRNPK, VKORC1L1, RPS6, LARP4, GDI2, PACS1, PRPF40A,
ANKRD28, EMP2, PPM1D, FAU, HIF1A, ZMYND11, CLSTN1, CACNG4, ESCO1, ANKRD27, PLOD2, RPL35, ERBIN, RPSA, YWHAG, SUCLG2, BTBD7, KIAA1958, PTMS, AVL9, RPL31, CDK13, PAWR, GCN1, PUM3,
RABGAP1L, SMIM44, PCSK6, FNBP4, UBE2G2, WDR43, PRKD2, DAAM1, CCNI, FBXW11, AUTS2, MLLT3, COL4A5, SYNCRIP, RHPN2, TET2, PTPRK, HDHD3, RPS9, PHIP, HACD2, EIF4B, RNF24, MTMR14, SENP6,
ZNF217, ANKRD11, HEATR1, MAPKAP1, MIS18BP1, SOS1, NECTIN2, POTEF, OPA3, CENPF, SIDT1, NR2F2, NHP2, SECISBP2, BTBD9, RPS25, TTC3, MRPL13, VCP, PMEPA1, NTN1, RACK1, PPHLN1, HSPB1, PTPN12,
INO80, TTC17, H1-10, CKAP5, WWC1, CSTPP1, ABL1, TFDP2, ATXN3, MKLN1, TASOR2, NIPBL, PPA2, DNAJC6, PKP4, EIF2AK2, EIF5B, SINHCAF, CLIC4, PPP2R2D, DOCK4, NCAPD2, HECTD1, PABPC1, UBAP2L,
STK24, CAPZB, RPL12, BCAS4, SNTB2, DNMT3A, CCDC57, CDV3, BMPR2, RASGRP1, TGFB2, ENO1, RSL1D1, NHERF1, MICU2, DDX54, NOC2L, FLNA, MREG, PTPRF, RNF13, PATJ, EHBP1, NIBAN2, KATNIP,
NOP58, MAP3K1, CCT2, INPP4B, CXXC5, EEF1A1, ARL15, ATXN7L1, KAT6B, ARTN, KRT18, GRHL2, LDLRAD4, WWP1, GALK1, ULK1, TP53, MAGED2, KDM5B, PDS5A, RPS3, PPP6R2, TANC2, RPTOR, PPP4R3A,
RPL32, RBPJ, RPS6KB1, WAC, WWC2, SMARCC1, GPATCH8, SERBP1, MRTFA, TSC22D2, RANBP17, NUP205, RPL38, NUDT19, APRT, SACK1B, UBE3C, VAPA, RBM39, MKI67, XPO5, MYO1B, MARK3, RALGPS2, LAPTM4A,
SKIL, ARPC2, UBE2D2, RCOR1, N4BP3, TYW1, PIEZO1, RPLP2, PLEC, GPC6, TPI1, DOCK1, CNKSR3, SND1, NEBL, TPR, ATF7IP, RPLP1, MAP3K20, CAND1, STRBP, PUS7, NR6A1, MYH9, NUP107,
AZIN1, BCLAF1, TMCC1, EPS15L1, PFN1, EYA2, MARK4, ATXN2, PROSER2, CCSER1, PARD3, HNRNPA1, PTBP1, CFDP1, TJP1, CPA6, SLC24A3, PFKFB3, THOC7, SIL1, SMURF2, APBB2, PTK2, RPL27A, BCL2L13,
NAA15, IQGAP1, EEF1D, DNAJC5, ASAP1, DSPP, OLA1, CAMK1D, DGKH, THBS1, TANK, AP2M1, IGFBP5, AIF1L, SCFD1, CDK17, GTF2F2, NEK7, ACBD6, FZR1, SMAD3, HNRNPF, TBC1D5, CAPNS1, SNX27,
VMP1, HLCS, MAPKAPK2, VPS35, YWHAE, COP1, RSU1, PCBP3, RPL30, RPL37A, PHF14, UBAP2, RPS12, PRKDC, MAP7, DCAF7, ELOF1, SRPK2, GRAMD1A, RABGAP1, RNF223, PARD6B, B4GALT1, CTNND2, H3-3B,
ACTG1, DLC1, RPL4, NRCAM, RPS29, OGT, CSDE1, TNPO1, AMZ1, TRIM33, PPDPF, PAN3, RPS14, LIMS1, RPS18, ZNF638, H2BC5, NCOA3, EIF4A1, EIF5, UBE3A, ARSG, GAPDH, CTNNA1, AOPEP,
FGF12, SMC4, PPM1G, KRT8, ADIPOR2, TSEN2, TMEM150C, UBL3, CCT3, SLC25A25, RAB40C, HM13, HSP90AB1, USP34, CHCHD3, PDXK, TCF25, GNA14, GON4L, R3HDM2, GPRC5A, NUDC, PCED1B, RAB11FIP3, COL18A1
